Organism: Homo sapiens
Source: Harmonizome dataset CMAP Signatures of Differentially Expressed Genes for Small Molecules
Set type: small molecule perturbation
Association: gene-small molecule associations by differential expression of gene following small molecule perturbation
Measurement: gene expression by microarray

Increased expression (97):
- AKAP5 (A-kinase anchoring protein 5)
- ALPK1 (alpha kinase 1)
- AMPD1 (adenosine monophosphate deaminase 1)
- ARHGEF38 (Rho guanine nucleotide exchange factor 38)
- ARNT (aryl hydrocarbon receptor nuclear translocator)
- ARTN (artemin)
- ATP6V0A2 (ATPase H+ transporting V0 subunit a2)
- BMP3 (bone morphogenetic protein 3)
- C11orf16 (chromosome 11 open reading frame 16)
- C11orf21 (chromosome 11 open reading frame 21)
- CCDC57 (coiled-coil domain containing 57)
- CD300A (CD300a molecule)
- CD33 (CD33 molecule)
- CD58 (CD58 molecule)
- CD79B (CD79b molecule)
- CD93 (CD93 molecule)
- CDH6 (cadherin 6)
- CFAP69 (cilia and flagella associated protein 69)
- CHAT (choline O-acetyltransferase)
- CILP (cartilage intermediate layer protein)
- CLN8 (CLN8 transmembrane ER and ERGIC protein)
- CPNE7 (copine 7)
- CREBZF (CREB/ATF bZIP transcription factor)
- CRYGD (crystallin gamma D)
- ELOVL5 (ELOVL fatty acid elongase 5)
- ERC1 (ELKS/RAB6-interacting/CAST family member 1)
- EXOSC1 (exosome component 1)
- FCN2 (ficolin 2)
- FGF8 (fibroblast growth factor 8)
- FLRT2 (fibronectin leucine rich transmembrane protein 2)
- FOXRED2 (FAD dependent oxidoreductase domain containing 2)
- G3BP1 (G3BP stress granule assembly factor 1)
- GABRA2 (gamma-aminobutyric acid type A receptor subunit alpha2)
- GNL3LP1 (G protein nucleolar 3 like pseudogene 1)
- GSN (gelsolin)
- GSN-AS1 (GSN antisense RNA 1)
- GSTT4 (glutathione S-transferase theta 4)
- H2BC14 (H2B clustered histone 14)
- HHAT (hedgehog acyltransferase)
- HKDC1 (hexokinase domain containing 1)
- HOMER3 (homer scaffold protein 3)
- IFNA16 (interferon alpha 16)
- IGL (immunoglobulin lambda locus)
- IRF2BP1 (interferon regulatory factor 2 binding protein 1)
- ITGA7 (integrin subunit alpha 7)
- ITGB3 (integrin subunit beta 3)
- KLHL1 (kelch like family member 1)
- LARGE1 (LARGE xylosyl- and glucuronyltransferase 1)
- LOX (lysyl oxidase)
- LRCH4 (leucine rich repeats and calponin homology domain containing 4)
- LY9 (lymphocyte antigen 9)
- MAGEA1 (MAGE family member A1)
- MAP3K7CL (MAP3K7 C-terminal like)
- MAPK14 (mitogen-activated protein kinase 14)
- MBNL2 (muscleblind like splicing regulator 2)
- MC1R (melanocortin 1 receptor)
- MMP27 (matrix metallopeptidase 27)
- MTMR3 (myotubularin related protein 3)
- MYCNOS (MYCN opposite strand)
- NDUFA2 (NADH:ubiquinone oxidoreductase subunit A2)
- NFKBIL1 (NFKB inhibitor like 1)
- NFX1 (nuclear transcription factor, X-box binding 1)
- NME5 (NME/NM23 family member 5)
- OAZ3 (ornithine decarboxylase antizyme 3)
- OR10H1 (olfactory receptor family 10 subfamily H member 1)
- PAIP2B (poly(A) binding protein interacting protein 2B)
- PDE4D (phosphodiesterase 4D)
- PKNOX1 (PBX/knotted 1 homeobox 1)
- PRKCA (protein kinase C alpha)
- PRKG1 (protein kinase cGMP-dependent 1)
- PTGDS (prostaglandin D2 synthase)
- PTPRU (protein tyrosine phosphatase receptor type U)
- PVR (PVR cell adhesion molecule)
- RAD51 (RAD51 recombinase)
- RBPMS (RNA binding protein, mRNA processing factor)
- RCN3 (reticulocalbin 3)
- RGS5 (regulator of G protein signaling 5)
- SEC14L4 (SEC14 like lipid binding 4)
- SHOX2 (SHOX homeobox 2)
- SLC11A2 (solute carrier family 11 member 2)
- SLC68A1 (solute carrier family 68 member 1)
- SPP1 (secreted phosphoprotein 1)
- STUM (stum, mechanosensory transduction mediator homolog)
- TBC1D30 (TBC1 domain family member 30)
- TGM4 (transglutaminase 4)
- TIMELESS (timeless circadian regulator)
- TMF1 (TATA element modulatory factor 1)
- TMPRSS2 (transmembrane serine protease 2)
- TRAC (T cell receptor alpha constant)
- TRPC5 (transient receptor potential cation channel subfamily C member 5)
- TSHR (thyroid stimulating hormone receptor)
- UBE2I (ubiquitin conjugating enzyme E2 I)
- UCN (urocortin)
- WFDC2 (WAP four-disulfide core domain 2)
- ZC2HC1C (zinc finger C2HC-type containing 1C)
- ZMYND8 (zinc finger MYND-type containing 8)
- ZNF224 (zinc finger protein 224)

Decreased expression (100):
AGPAT4, ALDH2, ANKRD2, ARHGAP24, ART1, BCL2L10, BET1L, BRAF, C1QTNF3, C1R, C1RL, CACNG1, CCDC71, CCNO, CDKL3, CEP295, CLUHP3, COBL, CORO1A, CORT, CPEB1, CTSF, CWF19L1, DDN, DMTN,
DNAJA4, DNAJC28, ERCC4, ERMAP, EYA4, GABBR1, GLS2, GNG4, GPR27, GRTP1, H1-3, H1-6, H3C2, H4C4, H4C5, HOXA7, HOXC5, HROB, HSD17B8, IFT70A, IL11RA, IL4R, ITGA10, KRT86, KRT9,
LAMC3, LOC100287590, LOC257152, LOC729164, LRRK1, MAST3, MINDY2, MMP3, MVD, MYL5, NABP1, NAG18, NPY1R, NTF3, ODF2, OR1D2, OR3A3, PAN2, PCDHGB5, PDPR, POMT2, PREX2, PSMB9, PTPRH, RETN,
RHOBTB2, RNF125, RPL13P5, RUNX1-IT1, RUSC2, SCG2, SEC14L2, SERPINB2, SLC9A7, SP1, SREK1IP1, ST3GAL5, ST6GALNAC2, STK16, TMCC2, TMEM212, TSKU, UAP1L1, WDR62, ZNF230, ZNF37BP, ZNF510, ZNF667, ZNF76, ZNF862

Gene set: alpha-yohimbine-5800
